Organism: Homo sapiens
Source: Enrichr library LINCS L1000 Chem Pert Consensus Sigs
Set type: genes differentially expressed after treatment with a drug or compound
Resource: https://maayanlab.cloud/sigcom-lincs/#/Download

Up-regulated or higher (245):
MET, PCSK1N, CKAP4, PAMR1, ACOX2, EAF2, CHSY1, SPRED2, GABRP, PSD3, PHKA1, TSPYL4, CSRP2, SHB, IL18, CTBP2, SIDT1, CLIP2, TFF2, MAP3K5, CSRP1, MSL1, CRIP1, JMJD1C, FUS,
SPRY1, MLLT11, PBX3, TBC1D31, ZIC1, ISOC2, RND3, PDLIM3, PPL, PCOLCE2, ANXA10, CNR1, KYNU, ATP7A, TUBB2A, CDC42SE1, ADAM28, HPGD, MAP1B, PCCB, CDO1, ZDHHC6, EIF5, GRIA2, SULT1C2,
MAP7, FAIM, CARMIL1, HPGDS, SAMD4A, SLC1A1, TUBA4A, KRT6A, NRN1, DPYSL2, FABP7, SSBP2, TOX, GUCY1A1, AP1S2, NFIB, NEBL, AGR2, IFI6, STK38L, ADCY3, AHR, SORD, ROCK1, GNMT,
FCER1A, STAP1, CRELD2, FBLN5, PPBP, DSP, TUBA1A, HPRT1, APOH, GPM6B, SELE, PERP, CCN2, GNAS, ID1, CAVIN1, NAT1, UBE3C, TUBB6, GPSM2, ABCC3, CYP1B1, CDH1, RAI14, LTF,
GCHFR, SYK, MEIS1, GGA1, GPC4, EDNRB, PADI3, C1RL, LYPLA1, PDGFD, TUBB2B, FKBP10, RBM34, CDH3, IFI44, FXYD1, AHI1, PUF60, BPHL, PAPSS2, MXRA7, JMJD6, MREG, WDR7, CH25H,
GREM1, IER3IP1, IGF1, CSGALNACT1, PTPRZ1, SCG5, SDC2, GRK5, HACD3, TM4SF4, FOXF2, MRPS12, INHBB, MKNK1, ROBO1, MYL9, MMP7, BAALC, FOXG1, OGN, CCNA1, SRPX, MARCKSL1, EFNB2, PITX1,
IGF2BP3, MICALL2, COL6A2, S100P, NR2F1, TDG, TRAPPC3, SORBS3, SDC1, PLSCR3, TUBB3, VCL, TCN1, ABLIM1, HOXA5, SLC75A1, ADD3, RHOC, PWP1, MYO6, TNFRSF21, KRT13, CA9, MTG1, NRCAM,
TIMM22, IGFBP6, MAMLD1, FLNA, WDR41, PFKP, CXCL5, PHLPP1, LAMB3, PDIA3, NR1D2, SPTBN1, TRAF5, SLIT2, NREP, GAS1, PHLDA2, PFKL, CEBPA, CD302, ATP11B, CCN5, PACSIN3, PRKCD, SPINK2,
FGFR3, COL21A1, F12, ELN, TGFBR2, SWAP70, CDC25B, FUT9, CRYBG1, FPGS, PACSIN2, HOMER2, PDGFRA, KRT5, ASPN, SERPINB5, FXYD6, GPER1, SPRY2, CDK2AP1, GLIPR1, PSCA, PLCG2, SFRP4, CCDC85B,
PIK3R1, LHFPL2, GPC3, RRP12, METRN, SFN, OGFRL1, SLC39A6, ADARB1, TBX2, AGPAT5, PCDH9, GSTT1, GMDS, UTP14A, ZNF589, BCHE, NSMF, RAMP1, COL14A1

Down-regulated or lower (243):
ABHD5, ABHD6, ACAT2, ACP5, ACSL1, ADA2, ADIPOR1, AFF1, AHSP, AKR1B1, ALAS2, ALOX5, AMACR, ANKRD10, ANXA1, AQP1, AQP8, ARG2, ARPP19, ASNS, ASRGL1, ASS1, ATP10B, ATP6V1B2, ATP6V1D,
ATXN1, BCAR3, BCL3, BEX1, BTG2, C1QA, C1QB, CA12, CA2, CA4, CAPN2, CASP1, CAV1, CCL18, CCNB2, CD200, CD36, CD53, CDHR1, CDKN1C, CES3, CFD, CHN2, CISH, CITED2,
CLCA1, CLCA4, CLEC10A, CLU, CNOT4, CPM, CPOX, CPVL, CREG1, CSNK2A2, CTH, CTSB, CTSC, CTSS, CXCL10, CXCL11, CXCL13, CXCL14, CYP1A1, DEFB1, DENND1B, DHCR24, DMBT1, DMXL2, DUSP5,
DYSF, EDEM3, EIF5A, ELANE, EMP3, EMX2, EPB41L3, EPB42, EPHX1, EVI2A, FABP5, FCER1G, FGF13, FLRT3, FUCA1, GAB2, GADD45A, GALNT12, GALNT14, GMPR, GNG11, GNLY, GPD1L, GPNMB, GRN,
GUCA2A, GZMB, HBB, HDGF, HMOX1, HSD11B2, HSD17B11, HSPB8, ICMT, IFI16, IFI27, IFITM1, IFITM2, IFITM3, IGFBP4, IL10RA, IL32, IMPA2, INSIG1, JUND, KAT2B, KAZN, KCNJ2, KLHL21, KRT18,
KRT23, LAMA3, LAPTM4B, LGALS2, LGALS3BP, LGR5, LIF, LRIF1, LRP8, LSM5, LXN, LYZ, MAGEA1, MAGEA12, MAGEA3, MAGEA6, MAOA, MARCO, MGST3, MKRN1, MLXIP, MMP9, MNDA, MPP1, MS4A12,
MT1E, MT1G, MT1HL1, MT2A, NAGK, NDN, NELL2, NNMT, NPRL2, NUPR1, OPN3, PARM1, PCK1, PDZK1IP1, PEG3, PELI1, PGD, PIGK, PIK3CD, PIM1, PKP4, PLAC8, PLAUR, PLEKHB2, PLIN2,
PPARG, PPP1R13B, PRAME, PRDX2, PRKCZ, PRTN3, PTGER3, PTGIS, PUDP, RAB4A, RAB8A, RARRES1, RBPJ, RETREG1, RGS10, RHOA, S100A10, S100A11, S100A8, SATB2, SCD, SCD5, SCGB2A2, SDCBP, SELENBP1,
SELENOP, SERPINA1, SERPING1, SFRP1, SLAMF7, SLC24A3, SLC26A3, SLC30A1, SLC31A2, SLC39A8, SLC47A1, SLC4A1, SMARCD3, SMPDL3A, SOS1, SRGN, SST, SSX1, STX3, STXBP1, TFPI2, THBS2, TMEM135, TMEM176B, TNFAIP3,
TPTE, TRIM22, TSC22D1, TSPAN5, TUFT1, TXNIP, UCP2, UGT2A3, UNC13B, VAMP5, VCAM1, VPS28, WIPI1, WT1, XK, XPO7, ZBED2, ZC3HAV1

Gene set: Gavestinel
